Organism: Homo sapiens
Source: Harmonizome dataset CMAP Signatures of Differentially Expressed Genes for Small Molecules
Set type: small molecule perturbation
Association: gene-small molecule associations by differential expression of gene following small molecule perturbation
Measurement: gene expression by microarray

Increased expression (99):
- SLC12A5 (solute carrier family 12 member 5)
- HLCS (holocarboxylase synthetase)
- CABIN1 (calcineurin binding protein 1)
- DSC2 (desmocollin 2)
- RASA3 (RAS p21 protein activator 3)
- EML3 (EMAP like 3)
- ARTN (artemin)
- NF1 (neurofibromin 1)
- WWC2 (WW and C2 domain containing 2)
- DTNA (dystrobrevin alpha)
- RPL35A (ribosomal protein L35a)
- CASP2 (caspase 2)
- DESI2 (desumoylating isopeptidase 2)
- RALGPS2 (Ral GEF with PH domain and SH3 binding motif 2)
- RXRB (retinoid X receptor beta)
- PRF1 (perforin 1)
- NPIPB3 (nuclear pore complex interacting protein family member B3)
- CD8A (CD8 subunit alpha)
- ATG3 (autophagy related 3)
- TMC6 (transmembrane channel like 6)
- STAB2 (stabilin 2)
- YIPF4 (Yip1 domain family member 4)
- LRRC8B (leucine rich repeat containing 8 VRAC subunit B)
- ZMYM2 (zinc finger MYM-type containing 2)
- NPRL2 (NPR2 like, GATOR1 complex subunit)
- CAVIN1 (caveolae associated protein 1)
- CDK18 (cyclin dependent kinase 18)
- SIRT4 (sirtuin 4)
- PIP5K1A (phosphatidylinositol-4-phosphate 5-kinase type 1 alpha)
- SLC48A1 (solute carrier family 48 member 1)
- HIRA (histone cell cycle regulator)
- LDLR (low density lipoprotein receptor)
- RASSF2 (Ras association domain family member 2)
- UBQLN4 (ubiquilin 4)
- SLC35C1 (solute carrier family 35 member C1)
- MERTK (MER proto-oncogene, tyrosine kinase)
- PCDHGA10 (protocadherin gamma subfamily A, 10)
- ARNT (aryl hydrocarbon receptor nuclear translocator)
- APBA2 (amyloid beta precursor protein binding family A member 2)
- HSD17B14 (hydroxysteroid 17-beta dehydrogenase 14)
- POFUT1 (protein O-fucosyltransferase 1)
- NDUFAF7 (NADH:ubiquinone oxidoreductase complex assembly factor 7)
- ANKLE2 (ankyrin repeat and LEM domain containing 2)
- FGF2 (fibroblast growth factor 2)
- NFATC3 (nuclear factor of activated T cells 3)
- TTC23 (tetratricopeptide repeat domain 23)
- GUSBP3 (GUSB pseudogene 3)
- DICER1 (dicer 1, ribonuclease III)
- TREM2 (triggering receptor expressed on myeloid cells 2)
- GNG13 (G protein subunit gamma 13)
- DFFB (DNA fragmentation factor subunit beta)
- TRAF2 (TNF receptor associated factor 2)
- ERAP1 (endoplasmic reticulum aminopeptidase 1)
- SFXN1 (sideroflexin 1)
- ONECUT2 (one cut homeobox 2)
- C3 (complement C3)
- SLC24A1 (solute carrier family 24 member 1)
- GRM8 (glutamate metabotropic receptor 8)
- ITGA6 (integrin subunit alpha 6)
- SLC7A1 (solute carrier family 7 member 1)
- NPAS3 (neuronal PAS domain protein 3)
- KRT17 (keratin 17)
- TENT5C (terminal nucleotidyltransferase 5C)
- SEMA4A (semaphorin 4A)
- PILRB (paired immunoglobin like type 2 receptor beta)
- RANBP1 (RAN binding protein 1)
- TBX5 (T-box transcription factor 5)
- IL1R1 (interleukin 1 receptor type 1)
- PPP3R1 (protein phosphatase 3 regulatory subunit B, alpha)
- USP32 (ubiquitin specific peptidase 32)
- EMC1 (ER membrane protein complex subunit 1)
- DIO2 (iodothyronine deiodinase 2)
- FUT2 (fucosyltransferase 2 (H blood group))
- COL5A2 (collagen type V alpha 2 chain)
- SUPT6H (SPT6 homolog, histone chaperone and transcription elongation factor)
- TAPBP (TAP binding protein)
- GK (glycerol kinase)
- COL18A1 (collagen type XVIII alpha 1 chain)
- AGGF1 (angiogenic factor with G-patch and FHA domains 1)
- CYP26B1 (cytochrome P450 family 26 subfamily B member 1)
- NOS1AP (nitric oxide synthase 1 adaptor protein)
- CDKAL1 (CDKAL1 threonylcarbamoyladenosine tRNA methylthiotransferase)
- ADAM22 (ADAM metallopeptidase domain 22)
- TSC2 (TSC complex subunit 2)
- STX16 (syntaxin 16)
- RCBTB2 (RCC1 and BTB domain containing protein 2)
- CGA (glycoprotein hormones, alpha polypeptide)
- ALS2CL (ALS2 C-terminal like)
- ESR1 (estrogen receptor 1)
- PSG9 (pregnancy specific beta-1-glycoprotein 9)
- KIAA0319L (KIAA0319 like)
- POMT2 (protein O-mannosyltransferase 2)
- PRDX2 (peroxiredoxin 2)
- KRIT1 (KRIT1 ankyrin repeat containing)
- PPFIA3 (PPFI scaffold protein A3)
- ATM (ATM serine/threonine kinase)
- ABCD1 (ATP binding cassette subfamily D member 1)
- SOX15 (SRY-box transcription factor 15)
- EMSY (EMSY transcriptional repressor, BRCA2 interacting)

Decreased expression (96):
- TBC1D22B (TBC1 domain family member 22B)
- TBC1D2 (TBC1 domain family member 2)
- DUSP2 (dual specificity phosphatase 2)
- HCAR3 (hydroxycarboxylic acid receptor 3)
- ADGRE5 (adhesion G protein-coupled receptor E5)
- H2AC18 (H2A clustered histone 18)
- PRKCE (protein kinase C epsilon)
- CARTPT (CART prepropeptide)
- SIGIRR (single Ig and TIR domain containing)
- FAM53B (family with sequence similarity 53 member B)
- MNT (MAX network transcriptional repressor)
- BIRC7 (baculoviral IAP repeat containing 7)
- MCOLN3 (mucolipin TRP cation channel 3)
- MAST3 (microtubule associated serine/threonine kinase 3)
- MAGEA3 (MAGE family member A3)
- NHERF2 (NHERF family PDZ scaffold protein 2)
- NEK11 (NIMA related kinase 11)
- THBS3 (thrombospondin 3)
- ZNF862 (zinc finger protein 862)
- CFAP45 (cilia and flagella associated protein 45)
- SLC67A1-AS (SLC67A1 antisense RNA)
- CIC (capicua transcriptional repressor)
- RPS24 (ribosomal protein S24)
- ZDHHC14 (zDHHC palmitoyltransferase 14)
- CFL1 (cofilin 1)
- INKA2 (inka box actin regulator 2)
- OLFML3 (olfactomedin like 3)
- ZIC3 (Zic family zinc finger 3)
- CHML (CHM like Rab escort protein)
- GAS2 (growth arrest specific 2)
- CLCN2 (chloride voltage-gated channel 2)
- USB1 (U6 snRNA biogenesis phosphodiesterase 1)
- DSCAM (DS cell adhesion molecule)
- NDE1 (nudE neurodevelopment protein 1)
- LY6D (lymphocyte antigen 6 family member D)
- CDKN2D (cyclin dependent kinase inhibitor 2D)
- HYAL3 (hyaluronidase 3)
- BHLHE41 (basic helix-loop-helix family member e41)
- ARHGAP45 (Rho GTPase activating protein 45)
- COPZ2 (coat protein complex I subunit zeta 2)
- F2RL2 (coagulation factor II thrombin receptor like 2)
- RAB3A (RAB3A, member RAS oncogene family)
- RPL21 (ribosomal protein L21)
- GABRB2 (gamma-aminobutyric acid type A receptor subunit beta2)
- ENTPD5 (ectonucleoside triphosphate diphosphohydrolase 5)
- RSPH14 (radial spoke head 14 homolog)
- DYSF (dysferlin)
- HYAL1 (hyaluronidase 1)
- TCTN2 (tectonic family member 2)
- RASAL1 (RAS protein activator like 1)
- SLC10A1 (solute carrier family 10 member 1)
- PAX9 (paired box 9)
- GAMT (guanidinoacetate N-methyltransferase)
- CDON (cell adhesion associated, oncogene regulated)
- SDS (serine dehydratase)
- NCALD (neurocalcin delta)
- RPL41 (ribosomal protein L41)
- PICK1 (protein interacting with PRKCA 1)
- LOC729164
- ALDH1A3 (aldehyde dehydrogenase 1 family member A3)
- QPCTL (glutaminyl-peptide cyclotransferase like)
- SULT2B1 (sulfotransferase family 2B member 1)
- SLC30A3 (solute carrier family 30 member 3)
- APOD (apolipoprotein D)
- TM4SF5 (transmembrane 4 L six family member 5)
- SAYSD1 (SAYSVFN motif domain containing 1)
- CHRNA6 (cholinergic receptor nicotinic alpha 6 subunit)
- KCNN2 (potassium calcium-activated channel subfamily N member 2)
- CYP1A1 (cytochrome P450 family 1 subfamily A member 1)
- ELSPBP1 (epididymal sperm binding protein 1)
- PPP1R14D (protein phosphatase 1 regulatory inhibitor subunit 14D)
- MX1 (MX dynamin like GTPase 1)
- RPS15A (ribosomal protein S15a)
- REPS2 (RALBP1 associated Eps domain containing 2)
- RNF125 (ring finger protein 125)
- HEY2 (hes related family bHLH transcription factor with YRPW motif 2)
- RPL32 (ribosomal protein L32)
- CES3 (carboxylesterase 3)
- LYL1 (LYL1 basic helix-loop-helix family member)
- GK2 (glycerol kinase 2)
- ODAD2 (outer dynein arm docking complex subunit 2)
- KCNN4 (potassium calcium-activated channel subfamily N member 4)
- GPR22 (G protein-coupled receptor 22)
- SLC2A8 (solute carrier family 2 member 8)
- RHBDD3 (rhomboid domain containing 3)
- S100A2 (S100 calcium binding protein A2)
- RIN1 (Ras and Rab interactor 1)
- FCN1 (ficolin 1)
- PIM2 (Pim-2 proto-oncogene, serine/threonine kinase)
- ZNF639 (zinc finger protein 639)
- MAPKBP1 (mitogen-activated protein kinase binding protein 1)
- WDR25 (WD repeat domain 25)
- LOC257152
- C5AR2 (complement C5a receptor 2)
- PIM1 (Pim-1 proto-oncogene, serine/threonine kinase)
- OR2B6 (olfactory receptor family 2 subfamily B member 6)

Set: benzocaine-2822
